Gene list: MCF7 HESPERADIN 10UM 24H
Species: Homo sapiens
Database: Enrichr library Sciplex Drug Perturbation Signatures 2025
Set type: genes differentially expressed after treatment with a drug or compound
Resource: https://jaspar.elixir.no/

Up-regulated or higher (498):
DTNA, CCSER2, CHD9, H2BC5, RELB, FBXW5, FLNA, TASOR2, ABCA10, PUM2, USP43, SLC25A25, DDX42, ITGA2, TMF1, RPLP0, SPPL2A, GOLGB1, HMGCS1, CHD6, GLYR1, TBC1D30, LITAF, HECTD4, RPL37,
INTS2, PLXNB2, NFKB2, HS6ST1, MAP4K5, ELF3, DCAF7, FBXO42, SUCO, H2AC6, CDYL, WWC1, DIP2A, CCNK, ZZEF1, MAX, ZHX2, RSL24D1, DPP8, SETD5, RC3H1, ESYT2, SETD2, ANKRD17, SEC63,
SRRM2, CHPF, ZNFX1, TXNRD1, UBE2H, FOXA1, SEC16A, TRAFD1, ZNF609, ANKUB1, NHERF1, MYO6, UPK2, RNF130, WDR37, DCDC2, ZBTB35, DMXL2, LMAN2, TMOD3, SLC7A5, RPS6KA2, COP1, PSPC1, TSLIG1,
KDM5B, VDAC2, COX8A, USP32, CTSD, MBNL2, FUT8, SLC7A2, SSR3, RBM39, CD81, LARP1B, BRD10, TEX14, ATP1B1, RAD23B, DUSP16, MESD, EIF2AK3, TAOK3, STARD10, DLG1, SETD3, NDUFV3, B4GALT1,
BLTP2, NFE2L1, ATP5MC2, DSTN, ZSWIM6, RAB1A, ANKRD11, NUMB, CLPTM1, SLC31A1, HERC1, EXOC4, MAVS, ANXA2, GNAS, MAGT1, SQSTM1, TRA2A, MMP24OS, EIF2S1, RNFT1, SFTPA2, NUCB2, IBTK, COX6C,
CORO1B, PI4KB, CAPZA2, DHCR7, SQLE, ENSA, AGO3, SEC61A1, MED15, SLC12A2, KDM4C, SGMS1, TBC1D9, SUPT5H, ATP1B3, KMT2C, FAM174B, USP15, CANX, RAB7A, TMEM120B, ICA1, BIRC6, SLC33A1, BAZ2A,
CSDE1, FOXJ3, DNAJC1, RAB3IP, MIDN, LRRC69, KIAA1217, SSR2, CPEB2, STX12, LAMTOR1, IDI1, SSR1, HM13, ATP6AP2, SIAH2, TNRC18, EEF1D, GFPT1, PIK3C2A, LLGL2, GPATCH2, APTX, OTUD7B, CCDC62,
CFAP43, CATSPERB, HSP90B1, PDIA6, SEC11A, FXYD3, ARF1, PPP2R2A, RPS29, NFX1, TRAM1, GREB1L, CDC27, MAPK9, IFI6, SCD, ARMH4, NFKBIA, ABCA5, ZFC3H1, CLIC4, NINJ1, CHURC1-FNTB, XIAP, FLII,
RPAP2, RPS5, ITFG1, NEDD9, PITPNA, RPL11, GRB2, GATAD2A, TRIM33, APPBP2, ZKSCAN1, SEC24D, WWP1, EEIG2, GOLGA4, WDR45B, GCH1, ARL6IP1, RIPK2, N4BP2L1, UBR3, EEF1A2, VGLL4, RPL37A, PTEN,
HERC4, OLA1, ZBTB11, FRS2, STARD13, PREX1, FDPS, CDK13, MLXIP, PKIB, MYADM, TOR1AIP2, HNRNPC, FZR1, MED13L, ZBTB1, TRIM66, SVIL, SPECC1, RPL36, DYNC2I1, NEK9, LRRFIP2, TANC1, MTDH,
CCDC47, PPM1D, TRIO, ATOSA, SHOC2, CTBP2, UBR5, DNAJC5, ITGB1, NR3C1, MEAF6, DLG5, NEDD4, SDC4, AP1G1, RBM14-RBM4, UBE2B, FAM168B, RPS18, ZFAND3, CAB39, DNAJC3, RPL15, KPNA2, UBE3C,
KCNK6, TRIM37, TBL1X, PPIB, KHDC4, PTTG1IP, RHPN2, RPL13A, TBC1D22A, IL6ST, SEPTIN9, PTPRF, RASEF, TRIM16, TOP1, SCAF11, AQR, POLR2A, RPS6KB1, RPN2, UBA52, SEC31A, PATJ, EXOC1, DSCAM,
ABAT, KIAA0232, AFF4, SRSF4, PIEZO1, SAMD4A, LARP4, SELENOT, SOS2, SLC38A10, MLPH, ZFHX3, RABEP1, ZNF652, GOLGA2, ASH1L, PRCC, RPS11, PRKCH, ALCAM, RPS21, RBM4, DNAJB6, RPS27, USP34,
TMED10, NPEPPS, HYCC2, CD59, SLC39A7, RARS1, ADAMTS9, H2BC15, PSME4, CRK, N4BP2L2, RRBP1, RPL38, BCL9L, SLC35E1, PPP2R2D, NAA15, SREBF2, SEL1L, TRPM7, PPP1R2, PAXBP1, MARCHF5, PNPLA8, SIPA1L1,
HS6ST3, SH3BP5, VMP1, REL, LRRC1, TMBIM6, SLC43A2, PTRH2, YME1L1, FNDC3B, MRPS34, MB21D2, P2RX4, PLEKHB2, BTAF1, PIP5K1A, ITCH, PDIA3, ZNF207, FAU, CLIP1, MDM2, PEDS1, ETFA, RNF115,
TIMP3, FNBP4, CERS2, PDS5A, SURF4, RACK1, SLC3A2, UBC, H3C12, MLEC, RAB10, RPL18, FAM177A1, TAF15, ACYP2, ODR4, MACF1, PTK2, ERN1, HIF1A, PCNX4, MVD, SPINT1, P4HB, GULP1,
MAN1A2, SAR1A, CA12, SPG7, CLTC, NUFIP2, MRPL13, TRAF3, RPL29, KMT2E, TMED9, EMC3, SH3YL1, CEMIP2, RPS15, RPS9, NUP153, NFKB1, IDE, SND1, MAP4K3, AEBP2, RPS19, TOB1, RANBP9,
TMED3, COPB2, ST3GAL4, ARFGEF2, EPPK1, ABTB2, APOLD1, TUBA1C, BRD4, SLC19A2, FBXO11, DAG1, R3HDM1, NUAK2, KMT2A, ZC3H14, TBK1, CNOT4, AMZ1, LARP4B, BAG1, FRK, CACNB2, MARK3, ACTN4,
RPN1, PAPOLA, PRSS23, TIAM2, USP8, PUM3, PDXDC1, SPINT2, TAPBP, PDIA4, CYB561, ARIH1, GPHN, SLC30A5, CLU, HSPA5, VIRMA, PRKAR1A, LARGE1, DRAM1, VTI1A, LRRC58, MAP4, DPM1, SLC26A2,
TULP4, LMNA, UBL4A, ZFR, ZNF791, NQO1, TOX4, BSG, AHI1, WIPF1, SPAG9, SENP5, SCARB2, CAP1, DLC1, MAP3K8, RPS3, ATP8B1, XRRA1, MBOAT1, SLC2A6, BASP1, SCAMP2

Down-regulated or lower (499):
ABCA12, ABCC3, ABHD2, ABL1, ABL2, ABR, ACBD6, ACOT7, ACTG1, ADCY1, ADGRG6, ADGRV1, ADIPOR2, ADISSP, ADNP, AFG2A, AGAP1, AGR2, AGTPBP1, AHNAK, AK1, AKAP1, AKAP9, ALMS1, ANK3,
ANKS1B, ANP32B, APBB2, AREG, ARHGAP24, ARHGDIA, ARID1A, ARID3A, ARSG, ARTN, ASAP1, ASPM, ASXL1, ATAD2, ATF5, ATF7IP, ATP1A4, ATP5F1B, ATP9A, ATRNL1, ATXN1, ATXN3, ATXN7L1, AUTS2, BAZ2B,
BBX, BCAS1, BCAS3, BCAS4, BDP1, BICDL1, BMP7, BPTF, BRCA1, BRCA2, BRI3BP, BRIP1, BTN3A3, CA8, CACNG4, CALCR, CALM1, CALM2, CAPN8, CARMIL1, CASK, CASZ1, CC2D1A, CCND1, CCSER1,
CCT2, CDK19, CDK4, CDK5RAP2, CDKAL1, CDV3, CELSR2, CENPB, CENPP, CEP350, CFDP1, CHD4, CLSTN2, CMIP, CMSS1, CNNM2, COBLL1, COL18A1, COL4A5, COMMD10, CPA6, CPSF2, CRYBG1, CSTPP1, CTCF,
CTNNA3, CUX1, CYP20A1, CYRIB, DAAM1, DCPH1, DDX5, DEK, DENND1A, DGKH, DHDDS, DHTKD1, DHX40, DIDO1, DNMBP, DNMT1, DOCK1, DPY30, DSPP, DST, DSTYK, DTNB, DYNC2I2, ECE1, EEA1,
EIF2AK2, EIF4B, ELOF1, ELP2, EMP2, ENO1, EPHA7, EPN2, EPRS1, ERBB4, ESR1, ETV6, EVL, EXOC6, EXT1, EZH2, FAF1, FAM193A, FANCA, FANCC, FANCI, FBXL20, FCHSD2, FGF12, FGF13,
FMN1, FOXN3, FOXRED2, GABPB2, GALNT10, GALNT6, GAN, GAPDH, GAREM1, GFRA1, GIPC1, GLG1, GNA14, GNAQ, GNGT1, GNPDA1, GNPTAB, GPC6, GREB1, GSE1, GSTO2, GTF2I, GTF2IRD1, H1-10, H2AX,
H3-3B, HACD2, HACD3, HCFC1, HDGF, HDLBP, HECW2, HIVEP3, HMCN1, HMGB1, HNRNPA1, HNRNPA2B1, HNRNPUL1, HS3ST3A1, HSP90AA1, HSP90AB1, HSPB1, IGF1R, IGFBP4, IGFBP5, IGSF1, IL4R, INPP4B, INSR, ITGB4,
ITPK1, JARID2, JMJD1C, KANSL1, KAT6B, KAZN, KDM2B, KDM3B, KIF13A, KIF14, KMT5B, KNTC1, KRT18, KRT19, KRT8, KYNU, L2HGDH, LDLRAD3, LDLRAD4, LRIF1, LRMDA, LRP1B, LRP8, LY6E, MACROD2,
MALRD1, MAML3, MAN2A1, MAP3K1, MAP3K20, MAPK8, MAPT, MAST4, MBNL1, MCC, MCM10, MCM7, MECOM, MGAT5, MICU1, MICU2, MIS18BP1, MKI67, MLLT3, MPP2, MSI2, MTHFD1, MTR, MUC1, MUC16,
MUSK, MYB, MYBL1, MYO1B, NALF1, NAV1, NCAM2, NCAPG2, NCKAP5, NCOA3, NEBL, NECAB1, NEO1, NF1, NFATC2IP, NFIB, NHP2, NHS, NINL, NOP58, NPAS3, NPNT, NR2F2, NRCAM, NRG3,
NRIP1, NRP1, NSD1, NSD2, NSMCE2, NT5C2, NTN1, NUCKS1, NUP205, NUP210, ODF2, OSBP2, OSBPL10, OSBPL1A, OSBPL8, OXR1, PA2G4, PACS1, PAPSS2, PARD3, PARD6B, PARP4, PBX3, PCDH7, PCED1B,
PCLO, PCNT, PCSK6, PDS5B, PFDN4, PFKL, PFKP, PFN1, PHACTR4, PHF14, PHIP, PHTF1, PITPNC1, PKM, PLCB1, PLK2, PLXDC2, PLXND1, PMEPA1, POGZ, POLA1, POLA2, POTEF, POU2F1, PPDPF,
PPM1G, PPM1L, PPP1CA, PPP1R13L, PPP2R5E, PPP3CA, PRIM2, PRKCA, PRKCE, PRKDC, PRRC2B, PSMD6, PTBP2, PTMA, PTPRE, PTPRG, PTPRK, R3HDM2, RAB31, RABGAP1L, RABL6, RAD21, RAD51B, RALGAPA1, RALGPS2,
RANBP17, RASAL2, RASGRP1, RBL1, RBPMS, RCOR1, RERE, RERG, RFWD3, RGS12, RILPL1, RIMS2, RNF24, RORA, RPL7L1, RPRD2, RPS20, RPS6, RPS6KA5, RPS8, RSF1, RTN4, RXRA, SACK1B, SAMD1,
SASH1, SATB2, SCCPDH, SCD5, SCMH1, SCUBE2, SDC1, SDK1, SEMA3C, SERPINA3, SET, SFXN2, SGCG, SHANK2, SHISA9, SIDT1, SIPA1L2, SIPA1L3, SKA2, SLC1A5, SLC24A3, SLC25A21, SLC25A29, SLC38A1, SLC38A2,
SLC39A6, SLC4A7, SLC6A14, SLCO3A1, SLF2, SMAD3, SMARCC1, SMC4, SMIM14, SMURF1, SMYD3, SNX29, SOX4, SPIDR, SPIRE1, SPNS1, SPRED2, SPTBN1, ST6GALNAC2, ST8SIA4, STMN1, STRBP, STX16, STYXL1, SULF2,
SUPT16H, SYCP2, SYNE2, SYNGAP1, SYT1, SYT12, SYTL2, TACC1, TACSTD2, TANC2, TBL1XR1, TCF7L2, TENM3, TET2, TFDP2, TGOLN2, THADA, THBS1, THRB, THSD4, TIAM1, TK1, TM7SF2, TMCC1, TMED8,
TMEM131, TMEM150C, TMEM164, TMEM178B, TMEM64, TMPO, TMSB4X, TMTC2, TOM1L2, TOP2B, TOP6BL, TPI1, TRAPPC9, TRERF1, TRMT112, TRPS1, TTC28, TTC3, TUBA1B, TUBB, TUBD1, TXNIP, UBB, UBE3A, UBTF,
UGDH, UNK, UTRN, VAV3, VPS13B, VWA8, WDFY3, XBP1, XPO1, XRCC5, XXYLT1, YWHAB, ZBTB4, ZFP64, ZMYM2, ZMYND8, ZNF217, ZNF367, ZNF710, ZNF718, ZNF75D, ZNF804B, ZNRF1, ZRANB3
